# CPC016 SKB 24H-cuneatin methyl ether-10.0

Organism: Homo sapiens
Source: Enrichr library LINCS L1000 Chem Pert
Set type: genes differentially expressed after treatment with a drug or compound
Resource: https://clue.io/

Up-regulated or higher (56):
AAK1, ABCA6, ADSS2, ALDH18A1, ALDH4A1, ATP2B1, B9D2, BHMT2, BMP2K, BMP3, C6orf62, CALHM2, CALM1, CAPN3, CBFA2T2, CD6, CDT1, CEP72, CRISP1, CSTF1, DLEC1, DNTTIP2, DPY19L2P2, EIF4B, GAPDH,
GULP1, H2AC11, ITPR3, IVD, KLHL20, KNOP1, LBR, LMX1B, MARS1, NPR2, NPY, NTRK2, OAS1, POLR1HASP, PPP1R13L, PRPF18, TERF2IP, TM4SF1, YRDC, ZNF839, ZNF84, ZNF93, ZNHIT1, ZNRF4, ZP2,
ZPBP, ZRSR2, ZSCAN12, ZSCAN16, ZYX, ZZEF1

Down-regulated or lower (56):
- ACTL7A (actin like 7A)
- ADAMTS8 (ADAM metallopeptidase with thrombospondin type 1 motif 8)
- ARFGAP1 (ARF GTPase activating protein 1)
- ARMC6 (armadillo repeat containing 6)
- ARPC2 (actin related protein 2/3 complex subunit 2)
- ATG3 (autophagy related 3)
- ATOX1 (antioxidant 1 copper chaperone)
- ATXN7L1 (ataxin 7 like 1)
- BBS9 (Bardet-Biedl syndrome 9)
- BICD1 (BICD cargo adaptor 1)
- CACNB1 (calcium voltage-gated channel auxiliary subunit beta 1)
- CCNC (cyclin C)
- CD320 (CD320 molecule)
- CEP97 (centrosomal protein 97)
- CHP2 (calcineurin like EF-hand protein 2)
- CHPF2 (chondroitin polymerizing factor 2)
- CLDND1 (claudin domain containing 1)
- CLEC10A (C-type lectin domain containing 10A)
- CNTN2 (contactin 2)
- COL11A1 (collagen type XI alpha 1 chain)
- COL16A1 (collagen type XVI alpha 1 chain)
- COL4A4 (collagen type IV alpha 4 chain)
- CRB1 (crumbs cell polarity complex component 1)
- DPF2 (double PHD fingers 2)
- DPYSL4 (dihydropyrimidinase like 4)
- DUSP26 (dual specificity phosphatase 26)
- DUSP7 (dual specificity phosphatase 7)
- EPS8L1 (EPS8 signaling adaptor L1)
- FAS (Fas cell surface death receptor)
- HEXB (hexosaminidase subunit beta)
- HEXIM1 (HEXIM P-TEFb complex subunit 1)
- HGD (homogentisate 1,2-dioxygenase)
- HTT (huntingtin)
- ICOS (inducible T cell costimulator)
- IDH2 (isocitrate dehydrogenase (NADP(+)) 2)
- IDI1 (isopentenyl-diphosphate delta isomerase 1)
- IFNA2 (interferon alpha 2)
- IFRD1 (interferon related developmental regulator 1)
- INF2 (inverted formin 2)
- LMF2 (lipase maturation factor 2)
- MOG (myelin oligodendrocyte glycoprotein)
- NCK1 (NCK adaptor protein 1)
- NOP14-AS1 (NOP14 antisense RNA 1)
- NPHS1 (NPHS1 adhesion molecule, nephrin)
- NPHS2 (NPHS2 stomatin family member, podocin)
- NUP133 (nucleoporin 133)
- P2RY13 (purinergic receptor P2Y13)
- PTMA (prothymosin alpha)
- SIRT3 (sirtuin 3)
- SNHG20 (small nucleolar RNA host gene 20)
- STUM (stum, mechanosensory transduction mediator homolog)
- TAPBPL (TAP binding protein like)
- TESK1 (testis associated actin remodelling kinase 1)
- VCL (vinculin)
- ZSCAN5A (zinc finger and SCAN domain containing 5A)
- ZWILCH (zwilch kinetochore protein)
